Organism: Mus musculus
Source: Enrichr library Gene Perturbations from GEO
Set type: genes differentially expressed after knockdown, knockout, mutation or overexpression of the named gene
Resource: http://www.ncbi.nlm.nih.gov/geo/

Up-regulated or higher (255):
Abcg2, Actb, Actr2, Actr3, Adam8, Adora3, Afp, Ahcy, Ahsg, Alad, Alas2, Alg8, Anxa4, Apoa1, Arf1, Arpc1a, Arpc4, Asf1b, Asns, Atf4, Atp5f1a, Atp5f1b, Atp6ap1, Atp6v0c, Atp6v1b2,
Bckdha, Blvra, Bpgm, C16ORF13, C3, Ca2, Cacna1a, Camp, Canx, Cbx3, Ccnb1, Ccnd3, Cct2, Cct6a, Cct7, Cct8, Cd5l, Cdc25b, Cdr2, Chchd2, Chchd3, Chrna3, Clpx, Col3a1, Coq7,
Cox6b1, Cpox, Cs, Csmd1, Csrp1, Csta1, Ctsd, Ctse, Dcps, Dctn3, Ddx17, Ddx5, Dgat2, Dlst, Dlx3, Dmwd, E2f4, Eef1g, Eef2, Eif4a1, Eif5a, Epb41, Erh, F2, Fabp1,
Fech, Fgg, fh, Fkbp11, Fth1, FTL, G6pc1, Gc, Glo1, Gmpr2, Gpx1, Gsn, Gss, Gstm3, Gstz1, H2ax, H2az1, Hat1, HBG2, Hemgn, Hmbs, Hmgcr, Hmox1, Hspa5, Hspd1,
Idh2, Ifi30, Igfbp4, Igfbp7, Itih2, Jak1, Mpp1, Kng1, Kpna2, Lbr, Mad2l1, Marco, Mcm3, Mcm4, Mcm7, Metap2, Mfge8, Morf4l2, Mpo, Mrps18b, Mrps28, Msx2, Mybl2, Myh8, Ncoa4,
Ndufb9, Ndufs8, Nherf1, Nono, Nrn1, Nsdhl, Nucleolin, Nudt4, Nxf1, Oaz1, Ociad1, Odf1, Osbpl10, Oxa1l, Pabpc1, Pabpc4, Pah, Paics, Pcbp2, Pdia3, Pdia6, Pfn1, Pgrmc1, Phyh, Picalm,
Pign, Pld3, Plg, Pnliprp1, Pnpo, Polr2c, Rbp4, Pon2, Ppia, Ppid, Ppil1, Ppp1ca, Ppp1cb, Ppp2r1a, Ppp4c, Ppt1, Prdx2, Prpf8, Psma1, Psma4, Psma7, Psmc1, Psmc3, Psmd6, Ptbp1,
Ptk2, Rab7, Rabggtb, Rack1, Reln, Rgs10, Rhoa, Rnps1, Rpl11, Rpl12, Rpl13, Rpl18, Rpl19, Rpl22, Rpl24, Rpl35, Rpl37a, Rpl39, Rpl4, Rpl5, Rpl6, Rplp2, Rps10, Rps14, Rps15,
Rps16, Rps17, Rps19, Rps21, Rps27a, Rps29, Rps3, Rps7, Rrm2, S100a8, S100a9, Scn11a, Sdha, Sdhb, Serf2, SERPINA1, Serpina6, Serpinc1, Serpind1, Serpinf1, Serpinf2, Shmt2, Slc38a2, Slc40a1, Slc4a1,
Snrpb, Snx1, Spats2, Ssrp1, St13, St3gal5, Stag3, Stk40, Stom, Strap, Suclg1, Tacc3, Taldo1, Tmed3, Tmprss6, Tnfaip2, Tomm22, Tpm3, Trim10, Ttr, Tubb4a, Txn2, Ube2i, Ube2l6, Ube2m,
Ube2r2, Urod, Yars1, Ypel3, Zc3h11a

Down-regulated or lower (345):
Aamp, Acadl, Acadm, Acadvl, Aco2, Ahsa1, Amd1, Ap2m1, Ap2s1, Apeh, Apex1, Apoa2, Apoe, Apom, Appbp2, Asf1a, Atp5f1d, Atp5if1, Atp5mc2, Atp5mc3, Atp5mk, Atp5pb, Atp5pf, Atp5po, B2m,
Bcl11a, Bex3, Bex4, Birc5, Bloc1s1, Blvrb, Bnip3, Bola3, Btf3, C14ORF2, C19ORF10, C20ORF24, C4ORF32, C9ORF16, Ca1, Cacybp, Ccna2, Ccnb2, Cct3, Cct5, Cd47, Cd81, Cd9, Cdc37, Cdkn2d,
Cfl1, Chchd1, Cited4, Cks2, Clic1, Clns1a, Cltb, Cmas, Cope, Cox11, Cox4i1, Cox7a2, Cox7b, Cox8a, Coxfa4, Creg1, Crip1, Cse1l, Cst3, Cul3, Cxcr3, Cyc1, Dad1, Dars1, Ddx1,
Ddx18, Ddx39a, Ddx50, Dek, Depdc1a, Dap3, Dnajb4, Dnajc19, Dpm3, Drap1, Dtymk, Dut, E2f6, Eef1d, Eif2b1, Eif2s1, Eif2s2, Eif4e2, Eif4ebp2, Eloc, Elof1, Eno1, Esd, Etfa, Exosc6,
F10, Fabp5, Fdps, Fem1c, Fga, Fgb, Fkbp4, Gabrr2, Galk1, Gcat, Gclm, Gemin7, Gga2, Glrx2, Cycs, Gnas, Gnl3l, Gnmt, Grb10, Gypc, H4c16, Hagh, Haghl, Hba-x, Hebp1,
Hint1, HIST1H2BI, Hmga1, Hsd17b8, Ifitm3, Ifrd2, Igf2, Itgb1bp2, Itm2b, Bri3, Jpt1, KIAA0101, Kif22, Krtcap2, Lars2, Lgals1, Lgals3bp, Lpl, Lsm3, Lsm5, Lsm8, Lyar, Macroh2a1, Mat2a, Mdh1,
Mdh2, Mdk, Med28, Mesd, Mgst3, Mif, Mrfap1, Mrpl13, Mrpl17, Mrpl18, Mrpl20, Mrpl24, Mrpl30, Mrpl33, Mrpl34, Mrpl39, Mrpl40, Mrps12, Mrps16, Mrps18c, Mrps22, Mrps24, Mrps27, Mtx2, Myh9,
Myl6, Naca, Nap1l1, Naxe, Ndufa1, Ndufa10, Ndufa2, Ndufa3, Ndufa7, Ndufa8, Ndufb10, Ndufb11, Ndufb2, Ndufb4, Ndufb5, Ndufc2, Ndufs4, Nedd8, Nipsnap1, Nmd3, Nme2, Nme3, Npc2, Npm3, Nsmce1,
Nup88, Nusap1, Odc1, Or52w1, Pabpn1, Padi2, Pafah1b3, Pak1ip1, Park7, Pcbp1, Pdcd2, Pdcd5, Pdcd6, Pde4c, Pde6g, Pecr, Pes1, Pgls, Phldb2, Polr1f, Polr2b, Polr2g, Pop5, Ppil3, Ppil4,
Ppp1r14b, Prdx1, Prdx5, Prdx6, Psma3, Psma5, Psma6, Psmb1, Psmb10, Psmb2, Psmb3, Psmb4, Psmb5, Psmb7, Psmc2, Psmc6, Pwp1, Rab11a, Rac1, Ranbp1, Rap1a, Rbm28, Rnf139, Rpia, Rpl10a,
Rpl13a, Rpl14, Rpl23, Rpl26, Rpl27, Rpl27a, Rpl30, Rpl31, Rpl35a, Rpl36al, Rpl37, Rpl38, Rpl8, Rpp21, Rps11, Rps13, Rps18, Rps24, Rps26, Rps27l, Rps9, Rsl1d1, Ruvbl2, Rwdd1, S100a10,
Sap30, Scand1, Scoc, Sec61b, Sec61g, Selenow, Sf3b4, Sf3b5, Slbp, Slc16a3, Slc25a5, Sncb, Snrpb2, Snu13, Spcs1, Spink1, Spint2, Spp2, Srp19, Srp9, Ssx2ip, Sucla2, Sumo2, Taf10, Tbca,
Tceal9, Thap11, Timm17b, Timm23, Timm50, Timm8b, Timm9, Tipin, Tkt, Tm2d2, Tm2d3, Tm7sf2, Tmed9, Tmem33, Tmem50a, Tomm7, Tomm70a, Top1, Tpx2, Trappc5, Trim28, Tspan3, Txn1, Txndc9, Tyms,
Ube2b, Ube2c, Ubl5, Uqcrc2, UQCRHL, Usp47, Vapa, Vbp1, Vdac1, Vdac3, Vkorc1, Wdr1, Wdr12, Xpo7, Yif1b, Ywhag, Ywhah, Ywhaq, Zfp637, Zmpste24

Gene list: Dhcr7 KO mouse GSE39811 sample 3084
Study: GSE39811
